Set: CRCGN013_HEPG2_24H:H08
Species: Homo sapiens
Database: Harmonizome dataset Carcinogenome Chemical Perturbation Carcinogenicity Signatures
Description: 1-[2,2-dichloro-1-(4-ethylphenyl)ethyl]-4-ethylbenzene 20.3 um perturbation at 24 h in HEPG2 (Carcinogenome)
Set type: small molecule perturbation
Association: gene-small molecule perturbation associations by differential expression of gene following small molecule perturbation
Measurement: gene expression by L1000 assay

Increased expression (37):
STK10, AMDHD2, PPP1R13B, LCN2, ABHD6, PPARG, PIH1D1, UBQLN2, IL1B, HERC6, SNAP25, INPP4B, E2F2, CISD1, MLLT11, P4HTM, RRAGA, ADAT1, SSBP2, GNAI1, NOSIP, CNPY3, ABCC5, EVL, SOCS2,
CHN1, FGF14, FCHO1, CEMIP2, CIAO3, JADE2, LSR, CCNH, EGF, IKBKE, SFTPB, RAB7A

Decreased expression (25):
- LDHD (lactate dehydrogenase D)
- OXA1L (OXA1L mitochondrial inner membrane insertase)
- RGS2 (regulator of G protein signaling 2)
- DNAJA3 (DnaJ heat shock protein family (Hsp40) member A3)
- ZNF586 (zinc finger protein 586)
- SUPV3L1 (Suv3 like RNA helicase)
- C2CD5 (C2 calcium dependent domain containing 5)
- VDAC1 (voltage dependent anion channel 1)
- TNIP1 (TNFAIP3 interacting protein 1)
- LOC124907782 (dual specificity protein phosphatase 22)
- ERBB2 (erb-b2 receptor tyrosine kinase 2)
- TLCD3A (TLC domain containing 3A)
- CPSF4 (cleavage and polyadenylation specific factor 4)
- HMGCR (3-hydroxy-3-methylglutaryl-CoA reductase)
- MDN1 (midasin AAA ATPase 1)
- MGRN1 (mahogunin ring finger 1)
- TCTN1 (tectonic family member 1)
- CARMIL1 (capping protein regulator and myosin 1 linker 1)
- NFKBIA (NFKB inhibitor alpha)
- POU5F1 (POU class 5 homeobox 1)
- GDPD5 (glycerophosphodiester phosphodiesterase domain containing 5)
- KAT7 (lysine acetyltransferase 7)
- CASP7 (caspase 7)
- ETFB (electron transfer flavoprotein subunit beta)
- RCOR3 (REST corepressor 3)
